Organism: Homo sapiens
Source: Enrichr library LINCS L1000 Chem Pert
Set type: genes differentially expressed after treatment with a drug or compound
Resource: https://clue.io/

Up-regulated or higher (93):
ABI2 ADCY9 ADD3 ADH5 ANK2 ANKMY1 APOBEC3G ARHGAP33 ARHGDIA ARSD ATP1B1 C2CD5 C5 CA4 CAPN10 CBFA2T2 CD40 CDC20 CDH3 CDH4 CDK10 CEP76 CHRDL1 CIZ1 CLCNKB
CLEC7A CLIP1 CLTA COL1A1 CYP2E1 CYP2W1 DENR DICER1 DIMT1 DLEC1 DNAH3 DPM3 EHD2 EIF1AX EIF5A EP400 ERC2-IT1 FAIM FBXO9 FOXM1 G6PC2 GFAP GGCX GLRA3 GNB5
GNG5 HBB HIGD1B HNRNPF HUS1 IDH2 IGFALS IL17RC IL22RA1 IL27RA INTS9 ITGBL1 ITPK1 KAZN KCNQ1 LOC145678 MLEC MVB12B MYDGF NAV2 NAXD NOS3 NOTCH1 NPRL3 NR0B1
NTRK2 PKP3 PMS2P5 PRR5 PTK2B REEP5 SMYD3 SNHG20 SOS2 TG TJAP1 TLCD3A TLR5 TNK2 TRIM13 WWOX XK ZNF329

Down-regulated or lower (47):
ASPH, BCAT1, DDOST, FBXO9, DRD1, NIPSNAP2, ASGR2, ICAM1, KCTD5, BCL7A, CACNA1I, SESN1, TMEM230, CEBPE, POLE2, ZNF862, ATP5MJ, PRCP, XPNPEP1, REX1BD, NPM1, APOOL, NOSIP, APOE, C2,
GABRA4, INPP1, RRAGA, TSPAN4, CDC14B, ENPP1, XBP1, CFLAR, CETN2, SPEN, CALU, COL4A1, CRYZ, AHNAK, GIPC1, CHERP, EPRS1, NRIP1, ATXN2L, DLGAP4, ST3GAL5, LAMP5

Gene list: CPC005 A549 6H-tetrindole mesylate-10.0
